Organism: Homo sapiens
Source: Enrichr library RNAseq Automatic GEO Signatures Human
Set type: genes differentially expressed between conditions of a GEO RNA-seq study

Up-regulated or higher (250):
ABCG2, ACKR1, ADGRL4, AL513122.1, ARF4, ARL1, ARL2BP, ARL6IP5, ARLN, ASXL3, ATG4C, BLOC1S5, BMX, BORCS7-ASMT, BST2, BTN3A2, C8orf48, CA3, CALU, CASP10, CCDC102B, CCDC170, CCL14, CCL15-CCL14, CCL21,
CCN3, CCR5, CD1E, CD200R1, CD244, CD8A, CDC26, CDK2AP1, CETN2, CFHR1, CFI, CHN1, CHRNA9, CKLF, COX6C, CREBL2, CTC-575D19.1, CYYR1, DAZAP2, DDIT4L, DDX60L, DEMA1, DHFR2, DHX40P1, DNLZ,
ECRG4, ECSCR, EMCN, EVI2B, FAM13C, FAP, FASLG, FCER1G, FGFBP2, FHL5, FILIP1L, FMC1-LUC7L2, GBP1, GBP3, GBP4, GCA, GCNT1, GCSHP5, GGTA1P, GIMAP1-GIMAP5, GIMAP4, GIMAP6, GIMAP7, GLUD2, GNG11,
GNLY, GUCY1A1, GZMB, HERC6, HGF, HLA-DQA2, HLA-DRB3, HMGB1P5, HNMT, IFI27, IFI27L1, IFI44, IFI6, IFIH1, IFIT1, IFIT2, IFIT3, IFIT5, IFITM1, IFITM2, IFT52, IGHA1, IGHA2, IGHG1, IGHM,
IGKC, IGKV1-5, IGKV1D-33, IGKV3-20, IGKV4-1, IGLC1, IGLC2, IGLC3, IGLL5, IGLV2-23, IL13RA2, IRF9, ITIH3, ITM2A, JCHAIN, KIF17, KL, LAMP5, LAP3, LAPTM4A, LEPROT, LINC03124, LMX1A, LRIF1, LRRIQ3,
LRRN1, LUM, MAP9, MAS1L, MDH1, MECOM, MEOX2, MIMS2, MPZL2, MRPL35, MRPS14, MSX1, MT-ATP6, MT-CO2, MT-CO3, MT-CYB, MT-ND1, MT-ND2, MT-ND3, MT-ND4, MT-ND6, MTATP6P1, MTCO3P22, MTND4P12, MTRNR2L1,
MTRNR2L10, MTRNR2L11, MTRNR2L12, MTRNR2L13, MTRNR2L3, MTRNR2L4, MTRNR2L5, MTRNR2L6, MTRNR2L7, MTRNR2L8, MUC3A, MXRA7, MYCT1, MYL12A, NDUFB6, NR5A2, NRN1, OAS1, OAS2, OASL, OGFOD1, OSBPL1A, PALMD, PARP9, PDE7B,
PECAM1, PLAT, PLEKHA4, PLK2, PLPP1, PRDX3, PSPHP1, PTENP1, RAB23, RBBP9, RCBTB2, RIGI, RNASEH2CP1, RP1-20N18.10, RP11-1113L8.6, RP11-400G3.5, RP11-529K1.3, RP11-686D22.3, RP11-693N9.2, RP5-1028K7.3, RPL41P2, RPS4Y1, RWDD2B, S100A11, SAMD9,
SAMD9L, SAMSN1, SCAMP5, SCGB1D2, SDHD, SELENOF, SERPINA5, SERPINI1, SFRP4, SH2D1A, SH3BGR, SLAMF7, SLC18B1, SLC2A3P1, SLC40A1, SLC66A3, SORD2P, SPARCL1, SPDYE2B, SPTLC2, SRY, SSR3, STAT4, STON1-GTF2A1L, SUCNR1,
SULT1A4, TBL1Y, TEK, THOC3, THY1, TM4SF1, TM4SF18, TMOD2, TMSB4Y, TNF, TNFSF10, TNFSF12, TPM4, TSPAN12, TSPAN7, UPK1A, UTP14C, VDAC3, VWC2, VWFP1, ZFY, ZNF285, ZNF391, ZNF676, ZNF736P9Y

Down-regulated or lower (250):
AACS, ABLIM2, ABTB2, AC011330.5, AC068279.3, AC079753.5, AC241377.1, ACOX3, ADARB1, AGAP12P, AKAP8L, ANKHD1-EIF4EBP3, ANKLE2, ANKRD11, AP3D1, ARHGAP40, ARHGAP42P4, ARL10, ARL17B, ARNT2, B3GNT4, BDH1, BICDL2, BRD1, BRD3,
BRD4, BRPF1, CABLES2, CC2D1A, CCDC86, CCNL2, CD5, CDR1, CENATAC, CH17-258A22.4, CH507-42P11.8, CHERP, CHRFAM7A, CHRNA3, CLDN2, CLUH, CNKSR3, CNOT3, COL7A1, CPSF1, CREBBP, CSNK1D, CSNK1G2P1, CTB-63M22.1, CUX1,
CWC25, CYP27B1, CYTH2, DCAF4, DHCR7, DHX33, DHX37, DIS3L2, DNAJC11, DPH1, DPP6, DPP9, EGLN3P1, EHMT1, ELAVL1, ENGASE, EP400, EPS15L1, FAM153B, FAM27E3, FDPSP7, FDX1P1, FHOD3, FOXK1, FOXP3,
FUS, GABRE, GATAD2B, GDAP1L1, GPR143, GPR35, GTF2IP12, GTF3C1, GUSBP3, H2AC18, HERC2, HERC2P4, HEXIM1, HIP1R, HIRA, HMGB3P14, HNRNPUL2, HNRNPUL2-BSCL2, HOOK2, HS6ST2, IGF1R, IKBKG, IL31RA, ILF3, ILKAP,
INTS1, IRS2, IRS4, ITGB4, ITPR3, KCNH8, KDM2A, KDM4B, KDM5C, KDM6A, KIAA0513, KLF15, KLHDC4, KLHL29, KMT5C, KRT17, L3HYPDH, LAMC3, LARP1, LENG8, LIG1, LINC02210, LINGO4, LRP4, LRRC37A3,
LY6G5B, MAP1LC3B2, MCF2L, MCM3AP, METTL21AP1, MGRN1, MICAL2, MOG, MPP2, MTCO1P25, MTUS2, MUC20P1, MYH14, MYO10, NAPEPLD, NBPF26, NCOR2, NDC80, NDE1, NFATC2IP, NODAL, NOS1AP, NPHP4, NPM1P26, NSUN5P1,
NTF4, NUMA1, ORC6, PABPC1L, PABPN1, PADI4, PAQR6, PCGF3, PCIF1, PCNT, PDE6B, PDZD2, PEX26, PHRF1, PIGG, PLCG1, PLEKHG4B, POLE, POLR1A, POLR2A, PPP6R2, PRODH, PRRC2B, PSMG4, PTCH1,
QTRT1, RALGPS1, RARRES1, RBFA, RBM14-RBM4, RGL4, RHOF, RORC, RP11-1070B7.3, RP11-159D12.5, RP11-188C12.2, RP11-288H12.3, RP11-420K10.1, RP11-536L3.4, RP11-574K11.31, RP11-619A10.1, RP11-673C5.1, RP11-673D15.8, RP11-697E2.6, RP11-797H7.1, RP11-798G7.4, RP11-995C19.2, RP4-777O23.3, RPTOR, RUMY3,
SEC31B, SFI1, SFXN5, SHMT1, SIGLEC14, SKOR1, SLC1A4, SLC6A15, SLC7A1, SMARCA4, SMARCC2, SMG1P5, SMG5, SMURF1, SNRPA1, SOCS5P4, SOX11, SPDYE2, SRCAP, SRGAP2, SRRM2, STAG3L5P, STRC, STX16, SUGP2,
SUN1, TACC2, TAF15, TBC1D3L, TCF25, TEDDM1, TENM2, TNS4, TRABD2B, TRAPPC9, TRIM16L, TRRAP, TSC2, TUBGCP6, U2AF1, UBE2O, ULK4P2, UPF1, USP21, USP36, VIL1, YY2, ZNF266, ZNF276, ZNF767P

Gene list: Glucocorticoid Induced Signature Skin GSE120783 2
Study: GSE120783
